Gene set: CPC019 MCF7 24H-BRD-K87387614-10.0
Species: Homo sapiens
Database: Enrichr library LINCS L1000 Chem Pert
Set type: genes differentially expressed after treatment with a drug or compound
Resource: https://clue.io/

Up-regulated or higher (55):
- AASS (aminoadipate-semialdehyde synthase)
- ACTL7A (actin like 7A)
- ADCYAP1 (adenylate cyclase activating polypeptide 1)
- ADH5 (alcohol dehydrogenase 5 (class III), chi polypeptide)
- AKT3 (AKT serine/threonine kinase 3)
- ALPG (alkaline phosphatase, germ cell)
- ANK1 (ankyrin 1)
- APBA1 (amyloid beta precursor protein binding family A member 1)
- APMAP (adipocyte plasma membrane associated protein)
- APOE (apolipoprotein E)
- APOOL (apolipoprotein O like)
- ARHGAP12 (Rho GTPase activating protein 12)
- ASRGL1 (asparaginase and isoaspartyl peptidase 1)
- ATP6V0A1 (ATPase H+ transporting V0 subunit a1)
- BRD3OS (BRD3 opposite strand)
- C2CD5 (C2 calcium dependent domain containing 5)
- CARMIL1 (capping protein regulator and myosin 1 linker 1)
- CBLL1 (Cbl proto-oncogene like 1)
- CCDC144A (coiled-coil domain containing 144A)
- CD164 (CD164 molecule)
- CDC14B (cell division cycle 14B)
- CEP68 (centrosomal protein 68)
- CFH (complement factor H)
- DECR2 (2,4-dienoyl-CoA reductase 2)
- DKFZP434A062 (uncharacterized LOC26102)
- DPT (dermatopontin)
- DUSP22 (dual specificity phosphatase 22)
- DYNC1LI2 (dynein cytoplasmic 1 light intermediate chain 2)
- ENSA (endosulfine alpha)
- EPOR (erythropoietin receptor)
- ESR1 (estrogen receptor 1)
- FRMPD4 (FERM and PDZ domain containing 4)
- GAPDH (glyceraldehyde-3-phosphate dehydrogenase)
- GCLC (glutamate-cysteine ligase catalytic subunit)
- GHR (growth hormone receptor)
- GTPBP8 (GTP binding protein 8)
- HIC2 (HIC ZBTB transcriptional repressor 2)
- IL16 (interleukin 16)
- IMPDH1 (inosine monophosphate dehydrogenase 1)
- INVS (inversin)
- KDM4C (lysine demethylase 4C)
- MIA2 (MIA SH3 domain ER export factor 2)
- NOL3 (nucleolar protein 3)
- NR0B1 (nuclear receptor subfamily 0 group B member 1)
- NR0B2 (nuclear receptor subfamily 0 group B member 2)
- PACSIN3 (protein kinase C and casein kinase substrate in neurons 3)
- PLS1 (plastin 1)
- PTK2B (protein tyrosine kinase 2 beta)
- RASGRF1 (Ras protein specific guanine nucleotide releasing factor 1)
- RELB (RELB proto-oncogene, NF-kB subunit)
- RNF34 (ring finger protein 34)
- TMEM230 (transmembrane protein 230)
- TMEM258 (transmembrane protein 258)
- USP14 (ubiquitin specific peptidase 14)
- WSB1 (WD repeat and SOCS box containing 1)

Down-regulated or lower (17):
MBD3, MRPL19, P2RY13, EED, MOG, ANXA5, ANO10, INPP1, SPEN, ZNF91, TGFBR2, CTTN, AMBN, ZNF83, ATP2B2, LMX1B, PTPRK
